Perturbed factor: NFKBIZ (DataSet_03_323)
Organism: Homo sapiens
Source: KnockTF
Method: differential expression after knockdown or knockout of a transcription factor or cofactor; direction is not given

Most changed genes, in the source's order (500):
CCL20, DUOX2, UCHL1, GLDC, BARX1, LCN2, MMP7, CEP15, CA4, SAA1, CPE, FCGBP, ADM, ISG20, IGFBP2, BNIP5, PIWIL4, ADH1C, PDZK1IP1, ZIC2, PTPRR, PPBP, NAT8, SLC39A4, DUSP5,
PI3, ZG16B, CEP55, HLA-DRB1, HPDL, CCL28, BMP2, NFKBIZ, IGFBP1, EDN1, GINS2, TYMS, CLDN23, LGALS2, KLK8, FAM50B, LIPH, TFF1, NDC80, CXCL5, UBE2E2, PLAUR, RND1, LAMA1, CCNB1,
AREG, HOXA13, MYEOV, TTK, BLMH, CLIC6, ODAM, SLCO1B3, SACK1D, DLGAP5, LPL, RPL39L, TNFRSF25, MMP12, LAMA3, RRM2, CCNA2, GAL, SERPINI1, TRIM31, SEMG1, SLAIN1, ANPEP, SPINK1, TOP2A,
KIF20A, TPX2, PBK, UCA1, RNASE6, ATF3, RSAD2, SERPINB7, NT5DC2, OIP5, PLA2G2A, MCM7, FEN1, BUB1, MCM4, CHAC1, SLC16A3, F3, BUB1B, LUM, IGF2BP3, CA9, CDKN3, DDIT3, DEFB4A,
SLC6A8, H2AC6, PPP1R14D, TMEM176B, PHLDB2, MACROH2A2, POLE2, CDCA7, CCNB2, PRIM1, ARHGDIB, KIF23, EPSTI1, DUOXA2, DTL, GSTA4, LAMB3, SPAG4, SPC25, NT5E, GRIP1, BIRC3, RPL27A, PROCR, SLPI,
PCP4, IGFBP3, KIF11, HMMR, LAMC2, INSM1, SAA2, NUPR1, BEX3, HELLS, VRK1, HTRA1, PCDHB2, MX1, OCLN, UBE2C, FBXO5, STC1, CENPA, PCYOX1L, GBP1, PTPRH, GINS1, HAUS1, FIGNL1,
LYAR, BARX2, ALOX5, KIF2C, HSPA4L, TRIP13, FABP5, FAM111B, DEPDC1, NOC2L, SH2D1B, GNA15, RND3, CEACAM6, FUT6, ZWINT, BNIP3L, PTGER2, NCAPG, CDC45, ASS1, CYP3A5, KRT40, HS6ST2, MCM2,
DMRT3, GJB4, MCM6, CDCA7L, CDC6, NEDD9, MAFF, ITGB3BP, MXD1, IFI27, NPM3, REG3A, SACS, KRT20, SLC7A2, NCAPD3, CDK4, MAD2L1, ZIC5, ASF1B, SNORD17, UBE2T, ERP27, ANLN, MTHFD1L,
GDF15, PLAC8, STOM, LMNB1, RAD51AP1, HLA-E, MPV17L, RPP40, FBL, HPGD, IL1A, DCPS, NUSAP1, SKA1, NUP155, RNF186, POLR1E, TUBB2A, ZNF544, NDRG1, ELP2, SAV1, TMEM37, SEH1L, NASP,
USP53, NME5, SKP2, AHCYL2, GCNT3, CXCL2, CXCL11, MRTO4, HCP5, CENPH, RCAN1, ZFP36, C19orf48P, EXOSC2, TK1, DUSP1, CDC20, PSMG1, TPK1, CENPW, AURKB, RNASEH2A, IFRD1, NUF2, SRPX,
TTC27, ASPM, MND1, RUVBL1, CYBRD1, PARD6B, IFI30, PRPS1, NOP56, DKC1, TSC22D3, HOXB8, CDCA5, CDK1, COL4A1, ABCE1, CDA, THOC1, FSIP1, SLC16A4, SMC4, SPAG5, DHRS9, C12orf56, KLHL13,
MSH6, PGM2L1, CHRNB1, ERRFI1, HHLA2, DDIT4, OTC, ETV4, EIF2B3, SNRPD1, VNN1, RRM1, TTC9, KLF4, TRANK1, PPP2R5B, AHNAK2, JUN, SEMA3B, NCAPD2, SKA2, PRR5L, LTV1, IFI6, CGN,
CCDC138, DPH5, CLIC5, GBP2, KIFC1, CEACAM7, TICAM1, TNFAIP3, PUS7, ZWILCH, FOXD1, CPEB2, NAT8B, BHLHE40, CASP5, ORC1, PAICS, LBR, NLRC5, ICMT, NOP58, CDC7, CSE1L, ANP32E, UBE2L6,
ATP9B, SLC5A1, CDCA8, COXFA4L3, HLA-F, PTPN13, RRS1, CD200, GMNN, SMC2, HJURP, PNMA1, CPVL, S100P, NEK2, HYI, FBXO32, PAK1IP1, EXO1, KRT23, SIX4, CTSS, OXCT1, SLC38A5, MCM10,
KIF22, MCM3, POLA1, LEFTY1, EEF1E1, IFIT1, LRRC47, MCOLN2, PDE9A, SOX8, E2F8, OTUD1, FOXC1, IFITM1, GK, NOC3L, ATAD3A, RAB9A, RNFT2, ZNF429, CXCL3, TNFRSF11A, RCL1, GINS3, PPAT,
SRSF6, DAPP1, DHRS13, TXNIP, MAP3K8, SHCBP1, TSPAN5, PRMT3, TAF9B, PNPLA8, INSIG1, TNIP1, IMPDH2, HIVEP2, MRPS27, SLC25A32, CD55, ARRDC3, MARS2, CAV2, ITPKC, TIPIN, RACGAP1, BRIX1, NUP93,
H2AX, KCNS3, HSPA2, PMEPA1, CDKN2B, VLDLR, TM4SF18, SYNGR3, B3GNT6, ARL14, ITGA2, C1orf174, SGMS2, RIT1, TNF, CCNE2, ZC3H12A, TCN1, PARP1, TMSB15B, PRSS8, PIGZ, MX2, FOS, THYN1,
EFNA1, MT1X, BEX1, PNO1, C4orf46, SLC25A33, POLR1F, TMEM200A, YPEL5, ZMAT3, MOCOS, IRF9, BOP1, HSPB1, RASL11A, CDCA2, BATF2, PRPS2, ODC1, KLHL5, PACSIN3, DSCC1, NFIA, NOLC1, GNL3,
TCF19, BLM, GLRX, SLC39A5, KIF15, PRC1, PARK7, RBMX, NUP37, NOL9, XYLT1, SOCS2, IPO5, CPXM1, SLC5A3, PPT1, SSX2IP, GEMIN6, PRMT6, DNMT1, CKAP2, ZC3H12C, KRT80, FANCI, TCP11L2,
AADAC, ANG, RALGPS2, DNAJC15, SLC16A14, DTYMK, SSRP1, NUP35, PDCD2L, PDK1, TMEM97, MLPH, RWDD2A, ABHD10, OAS1, CENPF, SF3A3, ICAM1, ALDOB, SAT1, SLC17A5, CMTM3, ORC6, PLIN3, CHAC2
